Organism: Homo sapiens
Source: Enrichr library LINCS L1000 Chem Pert
Set type: genes differentially expressed after treatment with a drug or compound
Resource: https://clue.io/

Up-regulated or higher (114):
- ABCA1 (ATP binding cassette subfamily A member 1)
- ACO2 (aconitase 2)
- ADA (adenosine deaminase)
- ADAM11 (ADAM metallopeptidase domain 11)
- ADCYAP1 (adenylate cyclase activating polypeptide 1)
- ADM (adrenomedullin)
- AFF1 (ALF transcription elongation factor 1)
- ALOX5AP (arachidonate 5-lipoxygenase activating protein)
- AMDHD2 (amidohydrolase domain containing 2)
- ANK1 (ankyrin 1)
- AOX1 (aldehyde oxidase 1)
- AP1S1 (adaptor related protein complex 1 subunit sigma 1)
- APEH (acylaminoacyl-peptide hydrolase)
- ARB2A (ARB2 cotranscriptional regulator A)
- ARID1A (AT-rich interaction domain 1A)
- ASCL3 (achaete-scute family bHLH transcription factor 3)
- ASMT (acetylserotonin O-methyltransferase)
- ASPN (asporin)
- ASTN2 (astrotactin 2)
- ATF2 (activating transcription factor 2)
- ATN1 (atrophin 1)
- ATP6V0C (ATPase H+ transporting V0 subunit c)
- ATXN10 (ataxin 10)
- ATXN2L (ataxin 2 like)
- BLCAP (BLCAP apoptosis inducing factor)
- BTN2A1 (butyrophilin subfamily 2 member A1)
- BZW2 (basic leucine zipper and W2 domains 2)
- CA4 (carbonic anhydrase 4)
- CACNB2 (calcium voltage-gated channel auxiliary subunit beta 2)
- CALD1 (caldesmon 1)
- CAPN10 (calpain 10)
- CASP6 (caspase 6)
- CAV2 (caveolin 2)
- CAV3 (caveolin 3)
- CCDC144A (coiled-coil domain containing 144A)
- CCNA2 (cyclin A2)
- CD47 (CD47 molecule)
- CDH2 (cadherin 2)
- CEBPD (CCAAT enhancer binding protein delta)
- CEP104 (centrosomal protein 104)
- CFH (complement factor H)
- CHODL (chondrolectin)
- CLN5 (CLN5 lysosomal BMP synthase)
- COMMD4 (COMM domain containing 4)
- CRH (corticotropin releasing hormone)
- CRTC3 (CREB regulated transcription coactivator 3)
- CRYZ (crystallin zeta)
- CSNK2A1 (casein kinase 2 alpha 1)
- CTAGE11P (CTAGE family member 11, pseudogene)
- CTNNAL1 (catenin alpha like 1)
- DENR (density regulated re-initiation and release factor)
- DHX38 (DEAH-box helicase 38)
- DHX9 (DExH-box helicase 9)
- DPM2 (dolichyl-phosphate mannosyltransferase subunit 2, regulatory)
- DPT (dermatopontin)
- DST (dystonin)
- DUSP22 (dual specificity phosphatase 22)
- ECHDC2 (enoyl-CoA hydratase domain containing 2)
- EI24 (EI24 autophagy associated transmembrane protein)
- EIF1AX (eukaryotic translation initiation factor 1A X-linked)
- ELP4 (elongator acetyltransferase complex subunit 4)
- ENPEP (glutamyl aminopeptidase)
- ETV2 (ETS variant transcription factor 2)
- FBXO11 (F-box protein 11)
- FDPS (farnesyl diphosphate synthase)
- FGF21 (fibroblast growth factor 21)
- FRS2 (fibroblast growth factor receptor substrate 2)
- FUBP1 (far upstream element binding protein 1)
- G3BP2 (G3BP stress granule assembly factor 2)
- GAB2 (GRB2 associated binding protein 2)
- GAPDH (glyceraldehyde-3-phosphate dehydrogenase)
- GART (phosphoribosylglycinamide formyltransferase, phosphoribosylglycinamide synthetase, phosphoribosylaminoimidazole synthetase)
- GBE1 (1,4-alpha-glucan branching enzyme 1)
- GCLC (glutamate-cysteine ligase catalytic subunit)
- GRM4 (glutamate metabotropic receptor 4)
- GSTT4 (glutathione S-transferase theta 4)
- GZMK (granzyme K)
- HCCS (holocytochrome c synthase)
- HCFC2 (host cell factor C2)
- HDAC6 (histone deacetylase 6)
- HFE (homeostatic iron regulator)
- HIF1A (hypoxia inducible factor 1 subunit alpha)
- HIP1R (huntingtin interacting protein 1 related)
- HUS1 (HUS1 checkpoint clamp component)
- ICAM2 (intercellular adhesion molecule 2)
- INTS3 (integrator complex subunit 3)
- LONP2 (lon peptidase 2, peroxisomal)
- MISP (mitotic spindle positioning)
- NNT (nicotinamide nucleotide transhydrogenase)
- NRG1 (neuregulin 1)
- NVL (nuclear VCP like)
- PKP3 (plakophilin 3)
- PLS1 (plastin 1)
- PNP (purine nucleoside phosphorylase)
- POP4 (POP4 ribonuclease P/MRP subunit)
- PPP2R5D (protein phosphatase 2 regulatory subunit B'delta)
- PRR14 (proline rich 14)
- RABL6 (RAB, member RAS oncogene family like 6)
- RAD50 (RAD50 double strand break repair protein)
- RAE1 (ribonucleic acid export 1)
- RASGRP2 (RAS guanyl releasing protein 2)
- RPAIN (RPA interacting protein)
- RSU1 (Ras suppressor protein 1)
- SDHAF3 (succinate dehydrogenase complex assembly factor 3)
- SHC1 (SHC adaptor protein 1)
- SMAD3 (SMAD family member 3)
- SMARCA4 (SWI/SNF related BAF chromatin remodeling complex subunit ATPase 4)
- SPACA9 (sperm acrosome associated 9)
- SPAG7 (sperm associated antigen 7)
- SYNE2 (spectrin repeat containing nuclear envelope protein 2)
- TAF1A (TATA-box binding protein associated factor, RNA polymerase I subunit A)
- TGM3 (transglutaminase 3)
- TP53 (tumor protein p53)
- UBR5 (ubiquitin protein ligase E3 component n-recognin 5)

Down-regulated or lower (149):
CLDN9, PSME2, ANKHD1, SACK1E, GK, APC2, CD47, GNAS, HAMP, CD86, ARSL, ARF1, CYP2C9, GUCY1A2, FOLH1, AP4S1, APAF1, ADRB3, LSR, LRRC41, PTPRC, GUCA2B, APP, CR2, ERI2,
ASTN1, LAGE3, ARHGDIB, ATP6V1D, GMPR2, CDC14A, PRKACA, RPN1, ANKRA2, ITIH4, FGF18, DNAJC4, EED, HMGCS1, H2AC6, CHST3, JMJD6, ELMO1, DTNB, MYL9, EPHA4, CAMK2G, BTD, FUBP1, ZC2HC1C,
GNB3, ITGB5, FGFR2, CDKL5, CYP2W1, GPATCH3, ARHGEF40, FERMT2, RFC2, STAT5B, GABRG2, DEGS1, EIF4G1, SINHCAF, TMEM242, DDX18, NENF, APPBP2, H2AZ2, CCPG1, HAL, ASNS, ATP5MJ, CCNP, CDC123,
OXCT1, ASB1, BCL6, CHAT, RPL39L, EIF3H, CES3, BAD, COA1, B4GALT7, AAK1, C2CD2, HROB, ALOX12, TIMM17B, DCAKD, ADAM5, DLX4, ACTB, ALAD, GTF2A1, ALOX12B, ARHGAP26, AMH, GPX7,
POU2F2, ANK3, GRID2, DUSP3, H2BC9, CNIH1, CFLAR, CIC, ARL1, ANO10, COASY, ARMC8, FRAT1, CENPA, ADCY1, TFDP1, FUS, CASK, GAS7, COL4A6, ADRB2, FRAT2, CDH18, UBE3B, CCND2,
ATP8B4, ACOT13, CDKL3, FKBP15, GPR25, ATP7A, GMIP, MICALL1, COL5A1, GRN, DBN1, CRK, GFI1B, PLOD3, H2AC8, EGFR, MSH6, EXOSC2, INTS15, CDC16, DAXX, C22orf31, ANXA5, ACTR5

Gene list: CPC002 PC3 24H-wortmannin-10.0
